Organism: Homo sapiens
Source: Harmonizome dataset CM4AI KOLF21J CRISPRi Gene Perturbation Atlas
Set type: gene perturbation
Association: gene-gene perturbation associations by differential expression of gene A following perturbation of gene B
Measurement: gene expression by RNA-seq

Increased expression (213):
RFPL2, LY96, KLK6, GALNT15, HORMAD2, TEX19, IL19, GALNT9, OPRL1, PNPLA1, IL1R1, KCNE1, VCX3A, SLC9C2, UNC45B, CHRM1, CLCNKA, RGS8, GAD1, MAGEB3, C10orf105, PHOX2A, ART4, MEIG1, DLX4,
CLEC5A, ZNF705G, CD22, IRX1, LRRC10B, NLRP9, TDRD6, MYL10, ACE2, ACY3, TSHZ1, GPAT2, MYO1A, SNAI2, CAPS, DHRS9, KL, EBI3, IL16, MISP, GNAT1, TNFRSF4, RAI2, SLC46A3, IZUMO3,
ADGRE3, FCGR2A, ACTA1, FGF21, AGTR1, SLC6A18, NTRK2, MS4A6E, PRB4, CYP26C1, ZNF436, MAGEA2, TACSTD2, NRROS, SLC39A4, SLC39A5, NUGGC, MS4A13, CLDN22, CDK5R2, NEU4, SH3TC1, LILRB4, HAPLN2, GJB1,
RASSF10, CASP4, KLHL33, CPHXL, CDH10, MEFV, CPA3, GOLGA6A, CCN6, CAMK2A, PLAAT4, ANKRD60, CXCR4, TMEM271, MT3, HAMP, FRG2C, SPRR2A, MAB21L4, URAD, LRRN4, CFAP299, NAT1, CCNI2, PSG3,
LHX5, PGR, H2AC1, OTOP2, ALPP, FGR, RNF227, KLK7, TEX12, CCDC154, MT1A, CYP2C19, PTCRA, DUOXA1, WNT16, ARGFX, TMPRSS13, SLCO1C1, NELL1, GREM1, ANGPTL5, GPR179, IL17B, PIRT, ABHD1,
ONECUT3, TMPRSS6, ABCA13, ERMN, EPO, ANO3, ACSM1, TMPRSS4, SMIM22, CMTM2, TAPBPL, MYLK4, MBLAC1, INVS, DNAJC9, PRRG3, ERF, MT1X, RPL23A, SWSAP1, ACTR6, PRUNE2, MAST3, LRRC59, UNC119,
CEP112, SMIM10L1, ST13, LIPH, ARMH2, XKRX, CCN1, NGRN, BRD7, HILPDA, INTS14, SPDEF, XPA, FOXD3, HOOK1, NTM, ASPG, RAB31, FYCO1, EDRF1, RHCE, LRRIQ4, NPM2, FAM110D, ZNF446,
FLACC1, DNAJC12, IRX3, APOLD1, SLC5A2, CATSPER4, PRSS53, RPS16, ADGRD1, RNF41, C1S, IMMT, TNFRSF1B, PARP2, CNEP1R1, CELSR2, DNAJA3, RPS20, ZNF880, RPL13A, RPL19, RPL41, RPS19, HDAC8, CCDC74A,
CETN2, DDX39A, FAU, DOCK6, CA14, GET3, HERC3, ABLIM2, C16orf86, RPL17, WDR83, EXOSC6, GNG10

Decreased expression (108):
- APIP (APAF1 interacting protein)
- MGST2 (microsomal glutathione S-transferase 2)
- TECTA (tectorin alpha)
- SCARA5 (scavenger receptor class A member 5)
- PADI3 (peptidyl arginine deiminase 3)
- TTC36 (tetratricopeptide repeat domain 36)
- SYTL3 (synaptotagmin like 3)
- ZNF99 (zinc finger protein 99)
- DAND5 (DAN domain BMP antagonist family member 5)
- TMIGD3 (transmembrane and immunoglobulin domain containing 3)
- C1orf87 (chromosome 1 open reading frame 87)
- SLC23A3 (solute carrier family 23 member 3)
- ZNF396 (zinc finger protein 396)
- SLC22A13 (solute carrier family 22 member 13)
- OC90 (otoconin 90)
- KCNJ9 (potassium inwardly rectifying channel subfamily J member 9)
- DCAF4L1 (DDB1 and CUL4 associated factor 4 like 1)
- TWIST1 (twist family bHLH transcription factor 1)
- HTR6 (5-hydroxytryptamine receptor 6)
- FAM86B2 (family with sequence similarity 86 member B2)
- ZC2HC1B (zinc finger C2HC-type containing 1B)
- ICAM4 (intercellular adhesion molecule 4 (Landsteiner-Wiener blood group))
- TRIM68 (tripartite motif containing 68)
- EFCAB9 (EF-hand calcium binding domain 9)
- TMEM236 (transmembrane protein 236)
- CHRNA9 (cholinergic receptor nicotinic alpha 9 subunit)
- ANKRD53 (ankyrin repeat domain 53)
- MYH7B (myosin heavy chain 7B)
- NHLRC4 (NHL repeat containing 4)
- TMEM40 (transmembrane protein 40)
- SERPINB2 (serpin family B member 2)
- HLA-DMB (major histocompatibility complex, class II, DM beta)
- IGSF22 (immunoglobulin superfamily member 22)
- DUSP9 (dual specificity phosphatase 9)
- ITGAM (integrin subunit alpha M)
- AKNAD1 (AKNA domain containing 1)
- PLET1 (placenta expressed transcript 1)
- SLC52A1 (solute carrier family 52 member 1)
- CRYBB3 (crystallin beta B3)
- MICU2 (mitochondrial calcium uptake 2)
- SLCO1B1 (solute carrier organic anion transporter family member 1B1)
- BRAT1 (BRCA1 associated ATM activator 1)
- SIN3A (SIN3 transcription regulator family member A)
- PLXDC1 (plexin domain containing 1)
- GALC (galactosylceramidase)
- TXLNG (taxilin gamma)
- KCNH8 (potassium voltage-gated channel subfamily H member 8)
- TBP (TATA-box binding protein)
- WDR47 (WD repeat domain 47)
- SIAE (sialic acid acetylesterase)
- CDKL2 (cyclin dependent kinase like 2)
- ESRRG (estrogen related receptor gamma)
- MRPL35 (mitochondrial ribosomal protein L35)
- TMEM14C (transmembrane protein 14C)
- NOL9 (nucleolar protein 9)
- WWTR1 (WW domain containing transcription regulator 1)
- MMS22L (MMS22 like, DNA repair protein)
- TMEM191C (transmembrane protein 191C)
- CCDC125 (coiled-coil domain containing 125)
- SEMA3A (semaphorin 3A)
- SLC13A5 (solute carrier family 13 member 5)
- IL1RAPL1 (interleukin 1 receptor accessory protein like 1)
- RNF19B (ring finger protein 19B)
- WDR11 (WD repeat domain 11)
- KLHL25 (kelch like family member 25)
- RABGAP1 (RAB GTPase activating protein 1)
- ZNF541 (zinc finger protein 541)
- C2CD4D (C2 calcium dependent domain containing 4D)
- FNDC5 (fibronectin type III domain containing 5)
- SIK3 (SIK family kinase 3)
- LARS1 (leucyl-tRNA synthetase 1)
- ZNF486 (zinc finger protein 486)
- CREB3 (cAMP responsive element binding protein 3)
- LONP2 (lon peptidase 2, peroxisomal)
- C12orf43 (chromosome 12 open reading frame 43)
- ZNF418 (zinc finger protein 418)
- VCPIP1 (valosin containing protein interacting protein 1)
- LEMD3 (LEM domain containing 3)
- NUDT17 (nudix hydrolase 17)
- CACHD1 (cache domain containing 1)
- H2BC17 (H2B clustered histone 17)
- LRPPRC (leucine rich pentatricopeptide repeat containing)
- SCTR (secretin receptor)
- POLR3K (RNA polymerase III subunit K)
- NPY5R (neuropeptide Y receptor Y5)
- GRM7 (glutamate metabotropic receptor 7)
- IQCE (IQ motif containing E)
- BCL7B (BAF chromatin remodeling complex subunit BCL7B)
- GTPBP1 (GTP binding protein 1)
- TRPS1 (transcriptional repressor GATA binding 1)
- FCRL5 (Fc receptor like 5)
- SPMIP2 (sperm microtubule inner protein 2)
- CCDC163 (CCDC163 homolog)
- PRSS35 (serine protease 35)
- ARVCF (ARVCF delta catenin family member)
- PRKRA (protein activator of interferon induced protein kinase EIF2AK2)
- MORF4L2 (mortality factor 4 like 2)
- JAZF1 (JAZF zinc finger 1)
- CCDC71L (coiled-coil domain containing 71 like)
- DAB1 (DAB adaptor protein 1)
- MXI1 (MAX interactor 1, dimerization protein)
- LTN1 (listerin E3 ubiquitin protein ligase 1)
- ZNF302 (zinc finger protein 302)
- ADORA1 (adenosine A1 receptor)
- CCDC152 (coiled-coil domain containing 152)
- PTPN14 (protein tyrosine phosphatase non-receptor type 14)
- DENND1B (DENN domain containing 1B)
- ZFP41 (ZFP41 zinc finger protein)

Gene set: KDM8
lysine (K)-specific demethylase 8. This gene likely encodes a histone lysine demethylase. Studies of a similar protein in mouse indicate a potential role for this protein as a tumor suppressor. Alternatively spliced transcript variants have been described.[provided by RefSeq, Feb 2009] (NCBI Entrez Gene Database, 79831)
